Gene set: Tranexamic Acid
Species: Homo sapiens
Database: Enrichr library Proteomics Drug Atlas 2023
Set type: proteins whose abundance changes after treatment with a compound
Resource: https://www.nature.com/articles/s41587-022-01539-0

Up-regulated or higher (144):
- ABCF1 (ATP binding cassette subfamily F member 1)
- ACSL6 (acyl-CoA synthetase long chain family member 6)
- ACTBL2 (actin beta like 2)
- ALKBH7 (alkB homolog 7, RNA demethylase)
- AMN1 (antagonist of mitotic exit network 1 homolog)
- ANP32A (acidic nuclear phosphoprotein 32 family member A)
- APOBEC3D (apolipoprotein B mRNA editing enzyme catalytic subunit 3D)
- ASF1B (anti-silencing function 1B histone chaperone)
- ATRIP (ATR interacting protein)
- B4GALT2 (beta-1,4-galactosyltransferase 2)
- BAIAP2 (BAR/IMD domain containing adaptor protein 2)
- BDP1 (BDP1 general transcription factor IIIB subunit)
- C7 (complement C7)
- CAPRIN1 (cell cycle associated protein 1)
- CBX3 (chromobox 3)
- CCDC158 (coiled-coil domain containing 158)
- CCNA1 (cyclin A1)
- CDC20 (cell division cycle 20)
- CDC34 (cell division cycle 34, ubiquitin conjugating enzyme)
- CDR2 (cerebellar degeneration related protein 2)
- CENPO (centromere protein O)
- CENPP (centromere protein P)
- CETN1 (centrin 1)
- CLNS1A (chloride nucleotide-sensitive channel 1A)
- COPS7A (COP9 signalosome subunit 7A)
- COX18 (cytochrome c oxidase assembly factor COX18)
- CPAP (centrosome assembly and centriole elongation protein)
- CRADD (CARD and death domain containing adaptor protein)
- CTDNEP1 (CTD nuclear envelope phosphatase 1)
- CTDSP1 (CTD small phosphatase 1)
- CTNND2 (catenin delta 2)
- CTTN (cortactin)
- DDX46 (DEAD-box helicase 46)
- DEPDC1B (DEP domain containing 1B)
- DMTF1 (cyclin D binding myb like transcription factor 1)
- ELK1 (ETS transcription factor ELK1)
- ENO1 (enolase 1)
- ERAP1 (endoplasmic reticulum aminopeptidase 1)
- ERCC6 (ERCC excision repair 6, chromatin remodeling factor)
- F3 (coagulation factor III, tissue factor)
- FAM241B (family with sequence similarity 241 member B)
- FKBP1A (FKBP prolyl isomerase 1A)
- FN1 (fibronectin 1)
- FURIN (furin, paired basic amino acid cleaving enzyme)
- GAS6 (growth arrest specific 6)
- GATD1 (glutamine amidotransferase class 1 domain containing 1)
- GPN1 (GPN-loop GTPase 1)
- GREB1 (growth regulating estrogen receptor binding 1)
- HACD1 (3-hydroxyacyl-CoA dehydratase 1)
- HACE1 (HECT domain and ankyrin repeat containing E3 ubiquitin protein ligase 1)
- HMGXB3 (HMG-box containing 3)
- HMMR (hyaluronan mediated motility receptor)
- HNRNPA3 (heterogeneous nuclear ribonucleoprotein A3)
- HNRNPU (heterogeneous nuclear ribonucleoprotein U)
- ITGB3BP (integrin subunit beta 3 binding protein)
- KNSTRN (kinetochore localized astrin (SPAG5) binding protein)
- LDB1 (LIM domain binding 1)
- LGALSL (galectin like)
- LIN7A (lin-7 cell polarity scaffold A)
- LSM11 (LSM11, U7 small nuclear RNA associated)
- MAGEA12 (MAGE family member A12)
- MAGEA2 (MAGE family member A2)
- MANEA (mannosidase endo-alpha)
- MARCHF6 (membrane associated ring-CH-type finger 6)
- MCF2L (MCF.2 cell line derived transforming sequence like)
- MCM2 (minichromosome maintenance complex component 2)
- MIER2 (MIER family member 2)
- MRPL35 (mitochondrial ribosomal protein L35)
- MSX2 (msh homeobox 2)
- MYO7B (myosin VIIB)
- NAA50 (N-alpha-acetyltransferase 50, NatE catalytic subunit)
- NCOR1 (nuclear receptor corepressor 1)
- NDUFAF6 (NADH:ubiquinone oxidoreductase complex assembly factor 6)
- NOP10 (NOP10 ribonucleoprotein)
- NOP16 (NOP16 nucleolar protein)
- NR1D2 (nuclear receptor subfamily 1 group D member 2)
- NRIP1 (nuclear receptor interacting protein 1)
- PEX1 (peroxisomal biogenesis factor 1)
- PIP4K2A (phosphatidylinositol-5-phosphate 4-kinase type 2 alpha)
- PLAAT3 (phospholipase A and acyltransferase 3)
- PLD6 (phospholipase D family member 6)
- PLK1 (polo like kinase 1)
- POLR2K (RNA polymerase II, I and III subunit K)
- PPP1R14B (protein phosphatase 1 regulatory inhibitor subunit 14B)
- PRKRIP1 (PRKR interacting protein 1)
- PTMA (prothymosin alpha)
- RAP1B (RAP1B, member of RAS oncogene family)
- RBBP4 (RB binding protein 4, chromatin remodeling factor)
- RBM3 (RNA binding motif protein 3)
- RELCH (RAB11 binding and LisH domain, coiled-coil and HEAT repeat containing)
- RFWD3 (ring finger and WD repeat domain 3)
- RGN (regucalcin)
- RNF6 (ring finger protein 6)
- RPL27 (ribosomal protein L27)
- RPL37A (ribosomal protein L37a)
- RPS21 (ribosomal protein S21)
- RPS25 (ribosomal protein S25)
- RTL8C (retrotransposon Gag like 8C)
- RTN2 (reticulon 2)
- RWDD1 (RWD domain containing 1)
- S100A2 (S100 calcium binding protein A2)
- S100A4 (S100 calcium binding protein A4)
- SCLT1 (sodium channel and clathrin linker 1)
- SELENOW (selenoprotein W)
- SENP6 (SUMO specific peptidase 6)
- SET (SET nuclear proto-oncogene)
- SGMS2 (sphingomyelin synthase 2)
- SHQ1 (SHQ1, H/ACA ribonucleoprotein assembly factor)
- SLC31A1 (solute carrier family 31 member 1)
- SNRPC (small nuclear ribonucleoprotein polypeptide C)
- SNX16 (sorting nexin 16)
- SNX33 (sorting nexin 33)
- SPINDOC (spindlin interactor and repressor of chromatin binding)
- SRGAP3 (SLIT-ROBO Rho GTPase activating protein 3)
- STEAP2 (STEAP2 metalloreductase)
- STRAP (serine/threonine kinase receptor associated protein)
- SUMO1 (small ubiquitin like modifier 1)
- TFCP2L1 (transcription factor CP2 like 1)
- TMC4 (transmembrane channel like 4)
- TMEM14C (transmembrane protein 14C)
- TMEM222 (transmembrane protein 222)
- TMPO (thymopoietin)
- TNFRSF21 (TNF receptor superfamily member 21)
- TPM2 (tropomyosin 2)
- TRIM23 (tripartite motif containing 23)
- TRIM44 (TRIM family member 44)
- TTPA (alpha tocopherol transfer protein)
- TUBB (tubulin beta class I)
- USB1 (U6 snRNA biogenesis phosphodiesterase 1)
- USP22 (ubiquitin specific peptidase 22)
- VAPA (VAMP associated protein A)
- WSB2 (WD repeat and SOCS box containing 2)
- YIF1B (Yip1 interacting factor homolog B, membrane trafficking protein)
- YY1AP1 (YY1 associated protein 1)
- ZEB1 (zinc finger E-box binding homeobox 1)
- ZFHX3 (zinc finger homeobox 3)
- ZIC2 (Zic family zinc finger 2)
- ZNF428 (zinc finger protein 428)
- ZNF431 (zinc finger protein 431)
- ZNF462 (zinc finger protein 462)
- ZNF526 (zinc finger protein 526)
- ZNF567 (zinc finger protein 567)
- ZNF675 (zinc finger protein 675)
- ZNF8 (zinc finger protein 8)

Down-regulated or lower (145):
- ABITRAM (actin binding transcription modulator)
- ADCY5 (adenylate cyclase 5)
- ADCY6 (adenylate cyclase 6)
- ADPRH (ADP-ribosylarginine hydrolase)
- AGPAT3 (1-acylglycerol-3-phosphate O-acyltransferase 3)
- AGPAT4 (1-acylglycerol-3-phosphate O-acyltransferase 4)
- ANGPTL4 (angiopoietin like 4)
- ANKRD12 (ankyrin repeat domain 12)
- ARL8A (ARF like GTPase 8A)
- ARPIN (actin related protein 2/3 complex inhibitor)
- ATE1 (arginyltransferase 1)
- ATOX1 (antioxidant 1 copper chaperone)
- AZGP1 (alpha-2-glycoprotein 1, zinc-binding)
- BOLA1 (bolA family member 1)
- CABLES2 (Cdk5 and Abl enzyme substrate 2)
- CACNA1A (calcium voltage-gated channel subunit alpha1 A)
- CBR1 (carbonyl reductase 1)
- CCDC167 (coiled-coil domain containing 167)
- CCDC82 (coiled-coil domain containing 82)
- CCN2 (cellular communication network factor 2)
- CDS1 (CDP-diacylglycerol synthase 1)
- CEMIP (cell migration inducing hyaluronidase 1)
- CLTCL1 (clathrin heavy chain like 1)
- COL14A1 (collagen type XIV alpha 1 chain)
- COMMD6 (COMM domain containing 6)
- CRIP2 (cysteine rich protein 2)
- CSTF2 (cleavage stimulation factor subunit 2)
- CTSL (cathepsin L)
- CUTA (cutA divalent cation tolerance homolog)
- CYP1A1 (cytochrome P450 family 1 subfamily A member 1)
- DAP (death associated protein)
- DBI (diazepam binding inhibitor, acyl-CoA binding protein)
- DCBLD1 (discoidin, CUB and LCCL domain containing 1)
- DECR2 (2,4-dienoyl-CoA reductase 2)
- DISP2 (dispatched RND transporter family member 2)
- DNAH8 (dynein axonemal heavy chain 8)
- DNM1 (dynamin 1)
- DOCK4 (dedicator of cytokinesis 4)
- EMC10 (ER membrane protein complex subunit 10)
- ERBB4 (erb-b2 receptor tyrosine kinase 4)
- F13A1 (coagulation factor XIII A chain)
- FAT3 (FAT atypical cadherin 3)
- FGF19 (fibroblast growth factor 19)
- FGGY (FGGY carbohydrate kinase domain containing)
- FKTN (fukutin)
- FZD2 (frizzled class receptor 2)
- GATA2 (GATA binding protein 2)
- GFOD2 (Gfo/Idh/MocA-like oxidoreductase domain containing 2)
- GLRX (glutaredoxin)
- GPBP1 (GC-rich promoter binding protein 1)
- GRAMD1A (GRAM domain containing 1A)
- GRAMD2A (GRAM domain containing 2A)
- HAS3 (hyaluronan synthase 3)
- HEXD (hexosaminidase D)
- HGH1 (HGH1 cochaperone)
- HMBOX1 (homeobox containing 1)
- HNRNPK (heterogeneous nuclear ribonucleoprotein K)
- HPS4 (HPS4 biogenesis of lysosomal organelles complex 3 subunit 2)
- HSD11B2 (hydroxysteroid 11-beta dehydrogenase 2)
- IL13RA1 (interleukin 13 receptor subunit alpha 1)
- KANK3 (KN motif and ankyrin repeat domains 3)
- KIAA0825 (KIAA0825)
- KMT2B (lysine methyltransferase 2B)
- KPTN (kaptin, actin binding protein)
- KRT8 (keratin 8)
- LAPTM4A (lysosomal protein transmembrane 4 alpha)
- LGALS1 (galectin 1)
- LINS1 (lines homolog 1)
- LIPH (lipase H)
- LRFN3 (leucine rich repeat and fibronectin type III domain containing 3)
- LRP10 (LDL receptor related protein 10)
- LRP11 (LDL receptor related protein 11)
- MAST1 (microtubule associated serine/threonine kinase 1)
- MAST3 (microtubule associated serine/threonine kinase 3)
- MCFD2 (multiple coagulation factor deficiency 2, ER cargo receptor complex subunit)
- MEGF6 (multiple EGF like domains 6)
- MEX3C (mex-3 RNA binding family member C)
- MFSD6 (major facilitator superfamily domain containing 6)
- MPZL2 (myelin protein zero like 2)
- N4BP3 (NEDD4 binding protein 3)
- NDOR1 (NADPH dependent diflavin oxidoreductase 1)
- NDST1 (N-deacetylase and N-sulfotransferase 1)
- NENF (neudesin neurotrophic factor)
- NHLRC3 (NHL repeat containing 3)
- NIPA1 (NIPA magnesium transporter 1)
- NNT (nicotinamide nucleotide transhydrogenase)
- NUCB2 (nucleobindin 2)
- OTC (ornithine transcarbamylase)
- PAH (phenylalanine hydroxylase)
- PCBD1 (pterin-4 alpha-carbinolamine dehydratase 1)
- PCDHGA10 (protocadherin gamma subfamily A, 10)
- PFDN1 (prefoldin subunit 1)
- PHF1 (PHD finger protein 1)
- PHLDB3 (pleckstrin homology like domain family B member 3)
- PIK3CD (phosphatidylinositol-4,5-bisphosphate 3-kinase catalytic subunit delta)
- PIP (prolactin induced protein)
- PLA2G12A (phospholipase A2 group XIIA)
- PLEKHB1 (pleckstrin homology domain containing B1)
- PLGRKT (plasminogen receptor with a C-terminal lysine)
- PLPP6 (phospholipid phosphatase 6)
- PLSCR3 (phospholipid scramblase 3)
- POLR2J (RNA polymerase II subunit J)
- PRMT2 (protein arginine methyltransferase 2)
- PTK6 (protein tyrosine kinase 6)
- PTPRB (protein tyrosine phosphatase receptor type B)
- PTRHD1 (peptidyl-tRNA hydrolase domain containing 1)
- RABAC1 (Rab acceptor 1)
- RFNG (RFNG O-fucosylpeptide 3-beta-N-acetylglucosaminyltransferase)
- RIBC2 (RIB43A domain with coiled-coils 2)
- RINL (Ras and Rab interactor like)
- RNF135 (ring finger protein 135)
- RNF181 (ring finger protein 181)
- S100A11 (S100 calcium binding protein A11)
- SH2B2 (SH2B adaptor protein 2)
- SH3BP2 (SH3 domain binding protein 2)
- SIDT2 (SID1 transmembrane family member 2)
- SLC22A5 (solute carrier family 22 member 5)
- SLC49A4 (solute carrier family 49 member 4)
- SP140 (SP140 nuclear body protein)
- SPPL3 (signal peptide peptidase like 3)
- SVIP (small VCP interacting protein)
- TBC1D16 (TBC1 domain family member 16)
- TCAIM (T cell activation inhibitor, mitochondrial)
- TLE5 (TLE family member 5, transcriptional modulator)
- TM2D3 (TM2 domain containing 3)
- TM7SF3 (transmembrane 7 superfamily member 3)
- TMEM231 (transmembrane protein 231)
- TMEM263 (transmembrane protein 263)
- TMEM87B (transmembrane protein 87B)
- TMTC2 (transmembrane O-mannosyltransferase targeting cadherins 2)
- TREX1 (three prime repair exonuclease 1)
- TSPAN3 (tetraspanin 3)
- TSTD1 (thiosulfate sulfurtransferase like domain containing 1)
- UBQLN1 (ubiquilin 1)
- VGLL4 (vestigial like family member 4)
- VMA21 (vacuolar ATPase assembly factor VMA21)
- VMA22 (vacuolar ATPase assembly factor VMA22)
- YAP1 (Yes1 associated transcriptional regulator)
- ZBTB43 (zinc finger and BTB domain containing 43)
- ZBTB49 (zinc finger and BTB domain containing 49)
- ZFYVE28 (zinc finger FYVE-type containing 28)
- ZNF430 (zinc finger protein 430)
- ZNF655 (zinc finger protein 655)
- ZNF707 (zinc finger protein 707)
- ZSWIM7 (zinc finger SWIM-type containing 7)
